G6PC3
Homo sapiens, Harmonizome dataset LINCS L1000 CMAP CRISPR Knockout Consensus Signatures

Link: https://ncbi.nlm.nih.gov/gene/92579
Set type: gene perturbation
Association: gene-gene associations by differential expression of gene A following perturbation of gene B
Measurement: gene expression by L1000 assay

Increased expression (250):
ADIRF, KRT18, TM4SF1, BLNK, AREG, AGR2, CD9, ASPN, COMP, TGFBI, COBLL1, DACH1, IRF7, PLAU, EPCAM, TCF4, NNMT, CRIP1, TSPAN1, MAP7, ALCAM, ITGBL1, FHL1, COL10A1, CCNG2,
MET, PXDC1, GSTP1, BIK, INHBA, SPOCK1, PTPRN2, NEDD9, EMP1, AXL, CARD10, BGN, AKR1C2, TSPAN13, FN1, GPRC5A, PLA2G2A, GPX1, ATP9A, GJA1, S100A10, MAF, IRF8, PCNA, DKK3,
TRIB3, CCN2, DSTN, CA2, MX1, LRRC15, TMEM176B, SORBS1, SGK1, JCHAIN, EDN1, S100A8, UCHL1, PERP, MGLL, COL5A2, EZR, ECM1, AOC1, SYBU, CRK, GADD45B, GSN, CDKN1A, HSPB8,
SIM2, RGCC, EPS8L2, DCN, IGFBP6, APOLD1, LAMC2, COL11A1, SH3TC1, IFI44L, COX7A1, LAMP3, ITGA5, PWP1, SLC12A2, LYZ, TPM2, RNF128, HSPB1, AK1, CRIP2, LIMCH1, RHOB, FXYD5, LSM5,
AKR1C3, SIRT3, ZMAT3, AMACR, KRT7, ELN, SLC25A46, SPINK2, TTC39A, EFEMP1, CEACAM6, ELK3, FLNB, SOX9, MEF2C, RIN2, TPD52, EFNA1, ANXA2P2, JUNB, PIN1, IFI30, ID3, CD58, H1-10,
DUSP3, TMSB15A, PRSS3, H2BC12, VWF, ATF3, ITGA6, PMEPA1, IL6ST, ACTA2, SERPINB5, FMO3, CDH1, PLEK2, TUFT1, NDRG1, OLFML2B, LEF1, FXYD3, TIMP3, FILIP1L, CEACAM5, FSTL3, ENPP2, SNRPB,
AKR1C1, POLDIP2, CAVIN2, SLC2A10, SLC38A1, YWHAE, IRF6, C1QA, MYO1B, ABLIM3, GRN, SYT1, DIPK1A, NUDT4, TSPAN8, CDH5, BHMT2, NMRK1, MT1M, DCAF10, EEF1D, H2AC6, ADRB2, HGD, SDC4,
LUM, VCAN, S100A2, SLCO4A1, MEF2A, CTSZ, BIN1, EPHB2, GNAS, CDS1, DMTF1, BICC1, SDC1, ICA1, AMIGO2, ANXA3, AZGP1, HSD17B6, ELF3, SHTN1, CORO1C, F13A1, TPD52L1, FYN, SCARB2,
SPHK1, STK39, UFD1, GUCY1A1, SLC4A4, RAPGEF5, RAB31, RHOD, GRB14, NPY, PALLD, RUBCNL, MT1F, GPX2, THBS2, LTBR, CFB, RRAS, CEL, BCAS1, MYO6, ISG20, P2RY14, C1RL, REEP5,
HOXB13, PLEKHF2, GPX4, SCD, ABCG1, DCK, ABCC3, SKIC8, ACADL, RABAC1, MARCHF2, ZNF302, HLA-B, BRMS1, COL14A1, SLC31A2, KRT8, SPATS2L, LEPR, COBL, LSR, FXYD2, KLF6, ATP10A, SULF1

Decreased expression (249):
WT1, MAGEA3, DLK1, PEG3, SFRP1, PITX3, MBOAT7, STK10, FCGBP, LAPTM4B, MAGEA12, CLGN, SERPINB4, LGALS13, XK, CRISP3, G3BP1, TXNIP, SERPINB3, GALC, OXTR, BCAT1, CCL20, TMEM158, ATP1A1,
IKZF1, DPYD, PODXL, SLC6A8, GREB1, TSPYL5, BLTP2, TMX4, XCL1, GUCY2C, CSRP3, PMEL, CTSC, CLEC2B, NBPF10, SUSD4, E2F2, PTN, KLHL21, CXCL8, TGFBR3, IKBKE, SLC35E2B, FABP6, PEG10,
DENND2B, MATN2, TIMM9, CCL5, HMBS, CD320, KANK2, CCDC47, SVIL, XPO7, DDX11, ICMT, ZNF331, PRG2, LPCAT1, IGFBP1, SORL1, IGF2BP3, CALML5, NSG1, LCN2, ITM2A, SPART, KIF14, GALNT10,
DNMT3B, SHCBP1, KIF18B, BUB1, PLXNC1, CASP10, NTS, CCNG1, WFDC2, PRTN3, NFAT5, PAEP, CITED1, MEIS2, WWC3, PIP5K1B, CHEK1, TPTE, HUWE1, EPS15L1, S100A4, GRWD1, CPOX, GCH1, RNF138,
PRKAR1A, NIBAN1, NCAPG, SUCO, LIN28A, KIF15, TCN1, CD48, NUP133, B4GALT5, IQGAP2, CELSR2, DLGAP5, PRDX4, RBM38, MGAM, CTSG, ZNF318, NLGN4X, PIK3CD, BPIFA1, RTN3, RNPS1, DDX42, ORC1,
NELL2, NVL, CYP1B1, MYCN, KIF11, CAPN6, IPO5, RBL1, EDN3, PBX1, RNF167, PLAAT4, ST3GAL6, ESR1, AGPAT5, ISYNA1, LRPPRC, UCP2, MLEC, ELANE, EMX2, GAS1, SELENBP1, ARHGAP26, ANP32E,
CCL4, L1TD1, AMPD2, TMA16, OSR2, ETV5, RNASE2, LAMC1, HS2ST1, AZU1, CRABP2, PIP4K2A, MS4A3, SYNE2, ANKS1B, NANOG, RBM34, TXNL4B, TRIM13, IGFBP4, SPAG5, SEC24D, CHIT1, HSD17B11, IL18RAP,
COL4A5, CPSF4, LY6D, NOTCH2NLA, MBL2, GNPAT, DLEU1, PDZD2, SLC27A6, AFP, HSD3B2, ATP8B4, CD55, SUB1, NDC80, RPRM, SCUBE2, NCAM1, DEFA4, NXF3, FBXO5, RUFY1, RAD51, BUB1B, PTGER3,
ISOC1, SEPHS1, GPATCH8, TYR, TGOLN2, RUNX3, FAM117A, HPRT1, DENND1A, PLCL2, SRRM2, TENT5A, TSEN2, MUC16, ADD3, HMMR, DIRAS3, DCT, IVNS1ABP, TCF7L2, NFIC, PSPH, TIPRL, HIPK1, TMEM164,
ALDH3B2, CXCL1, AKR1B1, ANKRD11, DDX24, NOTCH2, FOXE1, LINC00623, RAB38, OXCT1, S100A12, NUCKS1, PHIP, OIP5, KRT1, LRRC8D, AHSP, MRPL36, RAP2B, ALAS2, WDR26, SLC31A1, NOL11, E2F8
